Organism: Homo sapiens
Source: CM4AI KOLF21J CRISPRi Gene Perturbation Atlas, Harmonizome

Up-regulated genes (234):
ABCC9, ACAN, ACOD1, ACSM1, AIFM2, AKAP3, ALG10B, ANKRD17, ANKRD53, APOBEC2, APOC2, ASCL1, B4GALNT1, BATF, BBS5, C10orf67, C11orf97, C1GALT1C1L, C1QL4, C1QTNF2, CA1, CAPN14, CARNS1, CASD1, CCDC154,
CCDC166, CCDC33, CCNB3, CCT3, CD300LF, CD3G, CDH10, CEACAM20, CENPF, CEP295NL, CEP57L1, CES1, CFAP141, CGAS, CIROZ, CITED1, CLEC9A, COX7A1, CR1L, CRYAA, CTAG2, CTSF, DCDC2B, DCST2, DEFB131B,
DENND3, DES, DHH, DHRS2, DIDO1, DIO1, DYNAP, ELSPBP1, EPCIP, F7, FAM221B, FAM3C, FGF21, FRMPD1, GC, GCSAM, GGT1, GJA1, GLOD5, GNG7, GNRH2, GOLGA6B, GOLGA6L4, GPR68, GPR78,
GSC, H2BK1, H4C13, HBZ, HCRTR1, HMG20A, HOMEZ, HPGD, IFNAR1, IGFBP1, IGFL3, IL5, IRAG2, IRX1, ITPKA, KDM4B, KIAA1755, KIF19, KLRF1, KYNU, LAMP3, LASP1NB, LIPN, LOC114841035, LRRC10B,
LRRC3B, LY86, LYVE1, MAPK11, MBLAC1, MED23, MEIKIN, MFSD2A, MFSD6L, MRGPRX3, MS4A6E, MSX1, MYB, MZT2B, NDRG1, NEK10, NFE2L2, NIM1K, NLRP11, NOTUM, NPR3, NPY, NR2C2, NR2F2, NRN1,
NUTM2G, OLIG3, OPRL1, OR2A5, OR2AT4, OR2W3, OR56A3, OR56A4, OR5V1, OR6J1, OR8D1, OSTN, PCDHB7, PCDHGA5, PCDHGB3, PCSK7, PDYN, PDZRN4, PLA2G1B, PLEKHG4B, PLEKHO2, PRB3, PRDM12, PRF1, PRR15L,
PRRT1, PSCA, PSMA5, PTGDR2, PTPRK, RAB6A, RAD21, RAET1E, RFPL2, RHOU, ROPN1L, RPA4, RPRM, RPS21, RRP1, RSPO1, RTL5, SCNN1B, SELPLG, SERPINB7, SH2B2, SIGLEC5, SIGLEC7, SLC12A3, SLC28A2,
SLC3A1, SLC9A2, SMIM32, SMIM35, SMIM38, SMYD1, SOSTDC1, SOX18, SPACA5, SPATA31G1, SPDYC, SPINK13, SPMIP11, STARD6, STX11, SUSD2, SYT1, SYTL4, TBC1D12, TBX1, TBX10, TBX20, TCAP, TCHH, TDO2,
THEMIS, TLR7, TM4SF20, TMEM235, TMEM250, TMPRSS11E, TMPRSS4, TNFRSF17, TNNI1, TNNI2, TOMM7, TPBGL, TRIM31, TRPV6, TSHZ1, TUBA4B, TUBB8, UBXN10, UNC93A, USP26, UTRN, UTS2, VCX3B, VIT, VWA5B2,
WNT11, ZC3H11C, ZIC4, ZNF324B, ZNF35, ZNF407, ZNF575, ZNF722, ZP1

Silenced gene: PARP9
